# SNRK knockdown 96h A549

Organism: Homo sapiens
Source: Enrichr library L1000 Kinase and GPCR Perturbations
Set type: genes differentially expressed after knockdown, knockout, mutation or overexpression of the named gene
Resource: https://clue.io/

Up-regulated or higher (300):
ATP11B NPFF TCP10L SLC5A7 LTB FSCN2 USH2A SLC29A1 FBXW10B LILRP2 SLC25A42 MARCHF2 OR7A17 OSBPL1A HCRTR1 FLT1 RBM34 NFKBIE ASB8 KIAA0408 PTPRB EEA1 LOC79999 UBR2 MGAT3
MYCNOS FGF23 SPOCK3 RFPL1 GRAP2 ZNF440 GP5 H4C13 ZNF235 ZNF204P KATNIP PURG RXFP3 MPL SIRT5 PRKG1 GRIK1 CCDC87 MAP4K3 ELOA2 HCN4 WRNIP1 MINDY2 HOXD1 GUCA2B
DELEC1 TBC1D30 ADARB1 CEND1 DBT RNF17 RARS2 THPO LRRC1 PRAMEF12 CATR1 ROBO4 PDE6C COL4A1 SRF CDH9 RGR RAB6A CTLA4 KIAA0319 INSL5 PLCH1 BBS9 C8G FCGR1A
GSN-AS1 TNFSF18 ZBED4 IMPG2 ANP32CP KMT2D ZNF701 GFM1 PEX6 KRT12 EMSY ASMTL-AS1 PTH FLT4 PPARA EXOSC1 NR5A1 CASP10 ALDOC RAB9BP1 AVPR1B CNTNAP3B AP3B2 NEUROG1 ACSL6
CNTN2 KCNH6 JPH3 BLZF1 SLC68A1 PCDHA2 CLOCK GRIN2C CHAT C5AR2 MGAT4C ZIC4 INVS HCG4B GTPBP10 PAFAH2 PAPOLB DENND6B FOXD3 EMC8 CSNK2A2 PIGR KIR3DX1 JCAD KIF25-AS1
GATC ZNF571 CCAR2 ACKR4 ZFP69B LINC00328 ZNF7 GALNT8 ALX4 RHD GHRHR CCDC81 AVPR1A PALB2 TDRD12 CLDN3 CHRM4 ADRA1B POU6F2 SMG7-AS1 ITFG2 CABP2 DUOX2 CRACDL MOGAT2
ALDOA MUSK ZNF674 FRMPD1 ABCC10 GJA9 MTMR8 ST8SIA3 ZNF280B LINC00574 LOC100507164 RBBP9 KCTD17 GNRH2 SNCB PPY ZNF355P GPR50 PEG10 CHRNA4 PDC HOXB2 PRX CCDC121 HSPA9
GNRHR FSHR PHAF1 THAP9 BTC CTAG2 PKD1L1-AS1 ITGB1 HECW1 ZNF214 TRIM29 POM121L2 GSC2 RASIP1 TRPC5 NEUROD4 KIAA1654 KDELR3 PKD2L2 KCNA10 PNPLA4 AKAP5 CNOT4 CDX4 IRF4
NOL8 PAX3 LPAR2 TH HMBOX1 DIO1 LINC01711 CADPS NR2E3 SRY NTRK2 N4BP2L2-IT2 MT3 TAF7L EML2 FAM13C IL25 LRRK1 FOXC2 PTH2R IFNA5 HRH1 CHRNA10 OLA1 SNAPC4
TAF1B SDHD ZXDB MYF5 NARF PRLR SLC6A5 SLC25A21 DIPK2B MID1 TNP2 SMC1A RAB3GAP2 TBR1 OCLM MAFF LRIT1 TUB RHCE DKFZP434C153 GLRA3 VAMP1 ICOSLG OR7E87P ARHGEF15
PLCB2 TIGD6 RSU1 LINC00588 LOC100170939 DIAPH3 MC3R H4C6 KDR LY6G5C RFX1 LOC100130741 TEX13B ADAM3A WASF2 LAP3 MED25 VN1R1 IDI2-AS1 PI4K2A BPNT1 NFATC1 PAMR1 SERGEF MGC4859
TIMM50 TRAPPC13 MYO7B MYH4 PLA2R1 GRM2 KLF9 APOBR FICD ZPR1P1 PCDHGB6 FANCE LPAR4 SIDT1 RNF32 ATXN3L OCM2 PRDM9 FRMPD4 PPIEL ALX3 IRAK4 GPR85 DGCR8 FCAR

Down-regulated or lower (300):
A2M AAGAB ABCB8 ACAD8 ADAMTS3 ADCY7 ADGRE5 AIMP2 ALDH4A1 ALG12 ALKBH4 AMIGO2 AMOTL2 AOAH AP4S1 APEH APEX1 APPL1 APRT ARHGEF5 ARMH3 ASB1 ASB9 ASPH ASPSCR1
ATP1B1 ATP5F1E ATP5PF ATP6V0A1 ATP6V1F ATRAID AVL9 B4GALT2 B4GALT4 BARD1 BATF3 BCKDK BORCS6 BUD23 C2orf42 CACNG1 CALB2 CAV1 CCDC9 CCN2 CCT5 CD180 CD44 CD63 CD9
CDC25B CENPA CEP85 CHRD CIAO2B CLASP2 CLCNKB CNPY4 COA3 COG4 COMMD4 COQ3 COTL1 CPE CTSL CUTC DCPS DCXR DDX18 DECR2 DGUOK DOK4 DPY19L1 DPYSL2 DPYSL4
DUSP3 EHBP1 ELK1 EPHA3 EVL FANCC FBXO5 FCN2 FGF17 FKTN FLOT2 FOXM1 FPGS FUBP3 GATB GBA1LP GBF1 GDF15 GDF2 GEM GHR GLI1 GLRX3 GLT8D1 GMEB1
GNA12 GNAS GPATCH2 GPATCH8 GPC5 GPD2 GPKOW GRTP1 GTF2A1 GTF2E1 HAX1 HDAC3 HDAC6 HDDC2 HESX1 HGF HGFAC HIF1AN HIGD1A HIP1R HSBP1 HSP90AA1 HSPB1 IFNAR2 INSL6
IPCEF1 KAT8 KCNC2 KDM1A KDM5D KIF1C KIFC3 KLHDC4 KLHL7 KLKB1 KPNA2 KRR1 KRT81 KSR1 LDLR LGALS1 LGALS4 LIMK1 LMO1 LOC100129250 LOC730227 LOXL2 LRP5L LRRC20 LSM5
LYPLA2 MACROH2A2 MAPKAP1 MAPRE3 MGMT MLF2 MRPL13 MRPL28 MRPS34 MTRR MVB12B MYD88 MYOG NAGLU NAP1L4 NCOR2 NDUFA9 NDUFAF3 NECAB3 NISCH NIT2 NOC4L NOL12 NSA2 NT5E
NUBP2 NUCLEOLIN NUP188 OPA1 OR10C1 ORC5 ORC6 OTUD3 P2RY6 PARD3 PCLAF PCNX2 PDCD1 PELP1 PGPEP1 PGRMC1 PI4KB PIK3CB PIN1P1 PLEKHA1 POLDIP2 POLR2L POU2F1 PPP1R7 PPP6R3
PRKCSH PROC PRR13 PRSS23 PSMB5 PSMB6 PSMD9 PTPA RAB1B RANGAP1 RBM19 RBMX2 RCE1 RLIG1 RPL41 RPS18 RPS26 RPS4Y1 S100A3 SATB1 SCTR SEMA3A SEPTIN9 SETD1A SF3B2
SF3B3 SGSH SH2B1 SLC22A1 SLC25A1 SLC25A40 SLC35B1 SLC37A4 SLC39A1 SLC3A1 SLC5A5 SMAD6 SMO SMURF1 SNAPC5 SNRPA SNU13 SNX17 SQSTM1 SREK1 SSH3 ST8SIA5 STAG2 STK25 STOML2
STRA6 STX2 STXBP2 SZRD1 TARBP2 TBKBP1 TCF15 TCF25 TES TGFBI TKFC TLR6 TLR8 TM9SF3 TMEM134 TMEM160 TMOD3 TMPO TNFRSF10B TNFRSF1A TNFSF13 TNPO3 TOM1 TRBC2 TRIM62
TRMT61B TSC22D2 TTF1 TYRO3 U2AF2 UBE2H UBE4B UBL4A UCHL3 URM1 UTP20 VPS39 VPS9D1 WDCP XPO4 XPO6 XYLT2 ZNF107 ZNF148 ZNF219 ZNF280A ZNF324 ZNF358 ZNF385D ZWINT
